AMZ-30
Homo sapiens, Enrichr library LINCS L1000 Chem Pert Consensus Sigs

Set type: genes differentially expressed after treatment with a drug or compound
Resource: https://maayanlab.cloud/sigcom-lincs/#/Download

Up-regulated or higher (249):
ABCA8, ABCB1, ABCC3, ABCC5, ADA, ADIRF, AGR2, AGTR1, AHSA1, AKR1B1, AKR1B10, AKR1C1, AKR1C2, AKR1C3, ALDH1A1, ALDH3A1, ALDH3B1, ALOX5, ANP32E, ANXA11, APLP1, AQP3, AREG, ATP1A2, AXL,
AZU1, BDNF, BICC1, BMX, C1R, C1S, C2CD2, C3, CA12, CALM3, CALR, CASP2, CAST, CAV1, CAV2, CCN5, CD163, CD34, CEACAM6, CFD, CHAC1, CHEK2, CHMP4A, CHORDC1, CLCA2,
CLCA4, CLEC3B, CLTB, COG2, COL15A1, COL6A2, COMP, COPS7A, CORO2B, CRABP1, CRABP2, CRCT1, CRIM1, CRISP3, CRLF1, CSF2, CSTA, CTSG, CTSZ, CX3CR1, CXCL12, CXCL5, CXCL6, CXCL8, CYBA,
CYP1B1, DCN, DHCR7, DKK1, DLGAP5, DRC9, DSE, DSP, EFEMP1, ELANE, ELL2, EMX2, EPHX1, EREG, EYA2, FABP4, FADS1, FBLN5, FBXO11, FCGRT, FGFR3, FLG, FOXG1, FTO, FXYD1,
FZD7, GABRP, GCLM, GLUL, GNAI1, GNG11, GPI, GRIA2, GSR, HACD3, HAVCR1, HBS1L, HEBP2, HLA-DQA1, HMOX1, HOMER3, HPGD, HSPA1A, HSPA2, ID3, IFITM2, IGFBP4, IGFBP6, IKZF1, IPO13,
ITPRID2, JMJD6, JUP, KIF20A, KRT10, KRT13, KRT14, KRT15, KRT19, KRT5, KRT6A, KRT6B, KRT7, LAMB2, LOX, LPAR1, LTBP2, LYPD3, MAP7, MDK, ME1, METRN, MFAP5, MICB, MID1IP1,
MMP10, MMP3, MS4A3, MSX1, MT3, MXRA5, MXRA7, NDC1, NFASC, NRN1, NTRK2, NUP85, NUSAP1, NXN, OGFRL1, OMD, OSR2, PDGFD, PENK, PERP, PGAM1, PGD, PIR, PKM, PLA2G4A,
POLR2I, PPARG, PPM1B, PRTN3, PSCA, PSG5, PSMD2, PUF60, PXDN, RARRES1, RBP1, RCAN2, RGCC, RNASE1, RPIA, RPS4Y1, RUVBL2, S100A7, S100A8, S100A9, S100P, SAP30, SCD, SCGB1D2, SCGB2A1,
SCGB2A2, SEC14L1, SERPINB2, SERPINB5, SERPING1, SESN1, SFN, SIPA1L1, SLC12A2, SLC1A3, SLC75A1, SORBS3, SPARCL1, SPINK4, SPRR3, SRGN, ST18, SV2C, SVEP1, SYBU, SYT17, TBL1X, TCN1, TCP1, TENT5A,
TFPI2, TGFBI, TGFBR2, TM4SF20, TMOD3, TNFAIP2, TNFRSF11B, TNFRSF1A, TP63, TPD52L1, TPM4, TPSAB1, TRIM16, TRIM29, TRPA1, TSPAN4, TTYH1, TUBB4B, UCHL1, UPK1B, VSIG4, VTCN1, WNT5B, ZNF395

Down-regulated or lower (245):
ABAT, ABCA3, ACOT7, ACP5, ACVR1, ADCY1, ADRB2, AFF1, AOC1, APLP2, APOLD1, ARFGEF2, ARG2, ARHGEF3, ATF3, ATP11B, ATP1A1, ATP6V1B2, AZGP1, BCAS2, BCHE, BCL2A1, BEX1, BST2, BTG2,
C2CD5, CADM1, CCL4, CCL5, CCN1, CD55, CD93, CDH1, CHD9, CHIT1, CHRDL1, CHST2, CLDN3, CLTC, COL1A2, COLEC12, CPVL, CRYBG1, CXCL13, DDIT4, DEGS1, DENND1B, DIAPH2, DIO1, DMXL1,
DPP4, DUSP5, DUSP6, EGR3, EIF3J, ELOVL2, ENPP1, ERAP2, ERBB3, FAR2, FBP1, FILIP1L, FMR1, FOSB, FZD5, GALNT3, GANAB, GBP1, GCH1, GNA14, GPC3, GPR183, GTF2B, GZMA, HES1,
HK2, HLA-DPA1, HNMT, HPRT1, HSPB8, IDO1, IER2, IER3, IGSF3, INPP5F, ITGA6, ITGB3, ITGB7, KDR, KLF10, KLF6, KLK2, KLK3, L1CAM, LCP1, LEF1, LGALS2, LIN28A, LIPT1, LMO3,
LRRC8D, LSM7, LTB, LXN, LY96, LYPD1, LYZ, MAFB, MATN2, MCL1, MED13, MED13L, MEIS1, MGAT2, MGP, MICALL1, MTMR9, MX2, MXI1, NANOG, NAV2, NCAM1, NEFH, NEFM, NELL2,
NGRN, NMNAT2, NOTCH2, NR2F1, NR4A1, NR4A2, NREP, NUPR1, OLFM1, ORM1, OSBPL8, PAEP, PAGE4, PAN2, PARP8, PCLO, PCP4, PDGFC, PDIA3, PDZRN3, PGGHG, PHACTR1, PHLDA1, PHLDA2, PIM1,
PLAAT1, PLCB1, PLXNC1, PRKAR2B, PRKCB, PRKCQ, PROM1, PYGB, RAB17, RARRES2, RELB, RGS1, RGS10, RGS16, RHBDF1, RIPK2, RNASET2, RNF128, RNF144A, SC5D, SCG5, SCO2, SDC2, SDC4, SEC24A,
SELL, SERINC5, SERPINA1, SFRP1, SFTPA2, SFTPB, SFTPC, SH2B3, SH3BGRL, SHROOM2, SINHCAF, SLC12A8, SLC16A1, SLC25A37, SLC26A2, SLC26A4, SLC34A2, SLC43A3, SLC7A8, SOCS1, SOCS3, SORL1, SPARC, SPG11, SPTSSA,
ST3GAL6, STK10, STUB1, TBC1D9, TDO2, TENM1, TFRC, THBD, THBS1, TIA1, TJP2, TM7SF2, TMEM158, TMSB15A, TMX4, TNC, TNFRSF21, TNKS2, TOX3, TREM1, TRIB2, TRIM22, TRPS1, TRPV2, TSC22D1,
TSC22D3, TSEN2, TSPAN8, TSPAN9, TSPOAP1, TUFT1, TWIST1, TXNDC9, VEGFA, VIM, VNN1, VPS28, WT1, ZBTB18, ZFP36, ZNF185, ZNF331, ZNF586, ZNF589, ZNF706
